GSE81796 0 V 2 ENZALUTAMIDE HUMAN
Homo sapiens, Enrichr library RummaGEO DrugPerturbations 2025

Study: GSE81796
Set type: genes differentially expressed after treatment with a drug or compound
Resource: https://rummageo.com/

Up-regulated or higher (969):
A4GALT, AARS1, AASS, ABCA5, ABCC10, ABCC5, ABCG1, ABR, ABTB1, ACAD11, ACD, ACOT11, ACP5, ACSF2, ACSL1, ACSL4, ACVR1B, ACYP2, ADAM20, ADAMTS13, ADAMTS7, ADAMTSL4, ADCY7, ADM2, ADRA1A,
ADRA2C, AGO4, AGXT, AHCYL2, AHNAK2, AHRR, AIG1, AJUBA, ALDH1L1, ALDH2, ALG11, ALPK1, ALS2CL, AMER3, AMMECR1L, AMZ2, ANK2, ANKDD1A, ANKRA2, ANKRD1, ANKRD24, ANKRD40CL, ANO8, AP1AR, AP1G2,
AP3B2, APBB3, APH1B, APOBEC3H, APOL6, ARHGAP21, ARHGAP26, ARHGAP9, ARHGEF11, ARHGEF17, ARHGEF25, ARHGEF7, ARMC12, ARMCX3, ARMH1, ARRDC3, ARSD, ASAP3, ASNS, ASS1, ATF4, ATF6, ATF6B, ATG2B, ATP2C2,
ATP9A, ATRN, ATXN1, ATXN2L, ATXN3, AVIL, AZIN2, BAIAP3, BAMBI, BAZ2B, BBIP1, BBS2, BBS5, BCAP29, BCAT1, BCL11B, BEST1, BEX2, BEX4, BICDL2, BIRC3, BLK, BLNK, BMERB1, BMP8A,
BRD10, BRIP1, BRWD3, BSDC1, BTBD3, C12orf42, C19orf18, C1QTNF6, C22orf23, C2orf42, C4B, C6orf62, C9orf72, CACNA1D, CACUL1, CADPS, CALCOCO1, CALCOCO2, CALCR, CALML6, CAMSAP2, CAPN3, CAPN5, CAPN7, CARMIL3,
CARNS1, CARS1, CASK, CASP4, CASTOR1, CATSPER2, CATSPERG, CBFA2T2, CCDC17, CCDC174, CCDC191, CCDC30, CCDC39, CCDC40, CCDC85A, CCDC91, CCDC92, CCDC93, CCDC9B, CCL20, CCN5, CCNDBP1, CCNG1, CCPG1, CCS,
CCT6B, CD55, CD79B, CDH17, CDK20, CDKL2, CEBPB, CEBPG, CEMIP2, CEP126, CEP164, CES5A, CFAP107, CFAP263, CFAP47, CFAP70, CFAP73, CFAP92, CFH, CHAC1, CHMP1B, CHPF2, CIZ1, CLBA1, CLCN3,
CLCN4, CLCN6, CLCN7, CLIC4, CLSTN3, CNKSR1, COG3, COL1A1, COL6A1, COL7A1, COPB1, CPEB2, CPM, CREBRF, CRTC3, CSNK1A1, CSRNP2, CT45A10, CTC1, CTDSP2, CTXN2, CUEDC1, CUL7, CUL9, CXorf58,
CYB561D1, CYB5D2, CYFIP2, CYP24A1, CYP2R1, CYP3A5, CYSLTR2, CYSRT1, CYSTM1, DDIT3, DDX17, DENND11, DENND6B, DHX58, DMAP1, DMGDH, DNAAF4, DNAAF9, DNAH1, DNAH10, DNAH5, DNAJB2, DNAJC12, DNAJC4, DNAJC6,
DNAL4, DNASE2, DNM1, DNMT3A, DOCK3, DOP1A, DRD5, DUOX1, DUSP15, DYNC2H1, DYNC2I1, DYRK1B, ECHDC2, EFCAB6, EFCC1, EFHC1, EFNA1, EFR3A, EGFL7, EGR1, EIF4EBP3, EIF4G3, ELMO3, EML6, ENOSF1,
EOLA1, EPB41L5, EPHA1, EPHA10, EPHX1, EPS15, ERAP1, ERBIN, ERCC4, ERICH2, ERLEC1, ERLIN2, ERMAP, ERN1, ERV3-1, ESRP1, EXOSC6, F7, FAAH2, FAHD2B, FAM111A, FAM167A, FAM219B, FAM227B, FAM228B,
FAM3C, FBLN5, FBXO10, FBXO44, FCGR2B, FCHSD1, FER1L6, FERMT2, FGG, FHIP1B, FHIP2A, FHIP2B, FLCN, FMR1, FNBP1, FNBP1L, FNDC3A, FNIP1, FOXO3, FRA10AC1, FRAS1, FSTL3, FURIN, FUT1, FUT2,
FYN, GABARAPL1, GABRD, GADD45A, GALC, GARIN1A, GARS1, GATAD1, GCC1, GGT7, GK, GLDN, GLI2, GNG7, GNGT2, GNS, GOLGA6L10, GOLGA6L9, GOLGA7B, GOLGA8A, GOLGA8B, GOLGA8N, GOLGA8R, GOLM1, GOLPH3L,
GPALPP1, GPCPD1, GPHA2, GPR107, GPR135, GPRASP1, GPT, GPT2, GRIK5, GRIN2C, GRIPAP1, GSK3B, GSTM2, GSTO2, GTF2IRD2B, H2AC11, H2BC15, H2BC18, H2BC21, H2BC4, H3-7, H4C15, HAX1, HBG1, HBP1,
HDAC6, HEMK1, HERPUD1, HGSNAT, HHAT, HINT3, HIVEP2, HJV, HLA-DQB2, HMCN1, HMOX1, HNF1A, HOGA1, HOXA1, HOXB3, HOXB9, HOXC4, HPN, HSPA13, HSPA9, HTR3E, IARS1, ICAM1, IDH1, IDNK,
IDS, IFI35, IFRD1, IFT172, IFT27, IFT46, IFT80, IGFBP3, IKBKB, IL15, IL17REL, IL20RB, IL25, ILDR1, INPP5K, INPPL1, INTU, IQCN, IRF6, ISG20, ITPKC, IVL, JAK1, JAKMIP3, JMY,
KANSL1, KAT6B, KBTBD3, KCNG1, KCTD13, KDM4A, KDM5B, KDM6B, KDM7A, KIAA0319L, KIAA0513, KIAA0825, KIAA1217, KIFAP3, KLC4, KLF9, KLHL24, KLHL28, KLHL34, KLHL42, KNDC1, KRTAP5-1, KYNU, L3HYPDH, L3MBTL1,
LANCL1, LCA5L, LCN12, LENG8, LGALS4, LGALS8, LGR6, LHX5, LIG4, LLGL1, LMF1, LOC102724560, LPAR4, LRATD1, LRATD2, LRIG2, LRRC37A2, LRRC41, LRRC8D, LTB4R2, LYRM9, LZTS1, MAGI2, MAJIN, MAL2,
MAN1A1, MAN1B1, MAN2A1, MAN2A2, MAN2C1, MAP1LC3B, MAP3K12, MAP3K8, MAPK15, MAPK6, MAPRE3, MARCHF5, MARF1, MARK1, MARS1, MBD6, MBNL2, MC1R, MDM2, MEAK7, MEF2A, MEF2D, MFSD6, MICU3, MID2,
MIGA1, MISP3, MKRN1, MLLT10, MMAB, MMP1, MOCOS, MOK, MORN3, MOSPD1, MOSPD2, MPIG6B, MPP3, MPPE1, MRNIP, MTHFD2, MTHFR, MUCL3, MUS81, MVP, MXD4, MYCBPAP, MYL5, MYO15B, MYO5B,
N4BP2L1, N4BP2L2, NABP1, NADK2, NAPB, NARS1, NBEA, NBPF1, NBPF10, NBPF11, NBPF12, NBPF15, NBPF3, NBR1, NCKAP5L, NCOA3, NCOA7, NCSTN, NEBL, NECAB2, NEIL1, NEO1, NFAT5, NFE2L1, NHS,
NIBAN1, NISCH, NME4, NME5, NMNAT2, NOXRED1, NPEPL1, NPHP3, NPIPA9, NPIPB13, NPIPB2, NPIPB5, NPIPB7, NQO2, NR1D2, NRF1, NUCB2, NUPR1, NWD2, NXPE1, ODAD4, OFD1, OGT, OLFM2, OPTN,
OR14J1, OR1I1, OR2A7, OR2AK2, OR4D1, OR51E2, OR6B2, OS9, OSBPL6, OSBPL7, PABPC1L, PACSIN2, PARP3, PARP4, PARP8, PASD1, PBX1, PBXIP1, PCDHB13, PCDHB16, PCDHGA6, PCK2, PCMTD1, PCMTD2, PDCD4,
PDE10A, PDE2A, PDE8B, PDGFA, PEDS1, PELI2, PEX13, PGAP1, PHC1, PHF21A, PHGDH, PHYKPL, PIH1D2, PIK3R3, PIKFYVE, PKIG, PLA2G6, PLAC1, PLD4, PLEKHA3, PLEKHG4, PLEKHM1, PLPP6, PLXNA3, PLXNB1,
PNKD, PNPLA7, POLI, POLR2J3, PORCN, POTEC, PPIL6, PPM1M, PRDX5, PREPL, PRKAB2, PRKCA, PRMT2, PRMT8, PRNP, PRPF40B, PRSS16, PRSS37, PSAT1, PTEN, PTK6, PTMS, PTP4A3, PTPN13, PTPN4,
PTPN6, PTPRB, PTPRK, PTPRM, PTPRR, PUS10, PWWP3B, PYGB, PYROXD2, QRFPR, R3HDM2, RAB11FIP2, RAB17, RAB39B, RAB3GAP1, RAB3GAP2, RAB5B, RAB6A, RABGAP1, RABGAP1L, RABL2A, RABL2B, RASEF, RASSF9, RB1CC1,
RBM20, RBP5, RCBTB1, RCN1, RCOR3, RECQL5, RETSAT, RGS11, RHBDD1, RHBDD2, RMND5A, RNASEL, RNF103, RNF144B, RNF150, RNF170, RNF180, RNF185, RNF187, RNF19A, RNF207, RNF215, RNF41, RORA, RPS6KA2,
RPS6KL1, RRM2B, RTL5, RUBCNL, RUFY1, RWDD3, S100P, SAMD12, SAMD8, SAMD9L, SARS1, SAT2, SCAMP5, SCN11A, SCN8A, SCNN1D, SDC4, SEC31B, SEC63, SEL1L, SEL1L3, SEMA3B, SEMA6C, SEPTIN12, SERINC1,
SERPINB9, SESN2, SETDB1, SEZ6L2, SGPL1, SGSH, SGSM2, SH3BP5, SH3GLB1, SH3KBP1, SH3YL1, SHISA4, SHISA9, SHISAL2A, SHOC2, SIAH1, SIRT1, SIRT2, SKIL, SLC12A6, SLC12A9, SLC13A3, SLC16A8, SLC1A4, SLC1A5,
SLC22A15, SLC22A5, SLC25A27, SLC25A35, SLC25A36, SLC27A1, SLC2A11, SLC31A1, SLC35D2, SLC35F6, SLC38A2, SLC38A7, SLC3A2, SLC43A2, SLC45A1, SLC48A1, SLC4A3, SLC6A9, SLC7A1, SLC7A11, SLC7A5, SLCO1A2, SLFN11, SLFN14, SLX4IP,
SMIM10L2B, SMIM14, SMIM33, SNRK, SNX21, SOS2, SPATA31H1, SPATA6, SPATA7, SPATC1, SPDYE10, SPDYE16, SPDYE2, SPDYE5, SPDYE6, SPG11, SPIRE2, SPRED1, SPRING1, SPRY4, SQSTM1, ST3GAL3, STAC3, STAT2, STAT5A,
STAT6, STC2, STRADA, STX11, STX16, STXBP1, SUPT7L, SVIL, SYNGAP1, SYT15B, TACC2, TAF1, TAFA3, TARS1, TAS2R4, TAX1BP1, TBC1D10C, TBCEL, TBCK, TCEAL7, TCF25, TECPR2, TEP1, TES, TET2,
TEX29, TGM1, THBS3, THNSL2, TIPRL, TLCD2, TLCD5, TLR2, TMC4, TMEM106B, TMEM150A, TMEM154, TMEM167B, TMEM231, TMEM260, TMEM267, TMEM44, TMEM53, TMEM67, TMEM87A, TMOD2, TMUB2, TNFRSF21, TNFSF18, TNKS,
TNN, TOGARAM1, TOM1L1, TP53BP1, TP53I3, TP53INP1, TPD52L1, TPPP, TRAK2, TRIB3, TRIM13, TRIM16, TRIM29, TRIM46, TRIM56, TRIM6-TRIM34, TRIM66, TRPC1, TSC1, TSC22D3, TSPAN18, TSPAN7, TSPOAP1, TSPYL2, TTBK2,
TTC14, TTC16, TTC17, TTC28, TTC33, TTC39B, TTLL1, TTLL3, TUBE1, TUBG2, TUT4, TVP23C-CDRT4, TWF2, TXNRD1, UBAP1L, UBE2H, UBE2Q2, UBE3B, UBL3, UBXN4, UFM1, ULBP1, USP17L7, USP40, USP54,
VHL, VMAC, VMO1, VPS13C, VPS28, VPS37A, VPS39, VPS8, VSIG2, VTCN1, VWA7, WARS1, WAS, WBP1, WDFY4, WDR11, WDR17, WDR19, WDR27, WDR45, WDR72, WDR97, WDTC1, WHRN, WSB1,
XPOT, YARS1, YIPF4, YPEL2, YPEL5, ZBTB1, ZBTB21, ZBTB26, ZC3H11D, ZC3H12C, ZC3H6, ZDBF2, ZDHHC11, ZDHHC11B, ZER1, ZFAND1, ZFAND3, ZFAND5, ZFTRAF1, ZFYVE9, ZKSCAN1, ZKSCAN8, ZMYM3, ZMYND12, ZNF12,
ZNF140, ZNF160, ZNF177, ZNF181, ZNF189, ZNF197, ZNF224, ZNF277, ZNF333, ZNF337, ZNF354C, ZNF365, ZNF367, ZNF419, ZNF451, ZNF470, ZNF496, ZNF501, ZNF516, ZNF528, ZNF558, ZNF568, ZNF569, ZNF605, ZNF610,
ZNF627, ZNF641, ZNF664, ZNF674, ZNF677, ZNF699, ZNF711, ZNF780B, ZNF783, ZNF821, ZNF84, ZNF841, ZNF844, ZNF862, ZRANB1, ZSCAN26, ZSCAN30, ZSCAN9, ZXDC

Down-regulated or lower (299):
ATG4C, VAPA, SDHD, CENPM, PPRC1, HYAL2, KIFC1, GLO1, TEDC2, EEFSEC, RUSC1, MELK, NRM, CHMP4B, EMP2, TONSL, MAFB, MRPS34, RNF40, DNAJB1, PPIF, TUBA3D, FANCG, FAF1, SFXN4,
WTAP, CCNB1, NCAPH2, SPC25, NRARP, LPCAT1, RALY, SGO1, GSTO1, TEX264, ASRGL1, DPM2, PCBP1, CDCA2, GAMT, TMEM201, TMEM70, INTS5, DYNC2I2, TMEM38A, EIF4G2, GLRX5, PLCXD1, TMX1, PTGES3,
POLR3H, TEAD4, TMEM109, RNF168, RPP25, MAPK9, NT5DC2, U2AF2, PRCC, NKX3-1, TIMELESS, PRC1, CCDC51, CCND3, SPAG5, CEP55, XRCC3, MYO1B, PSMG1, DSN1, SNRPB, CDC37, HJURP, PFDN2, PANK2,
GHR, TDP1, SENP3, DLL3, NEMP1, GPR158, SF3B4, KIF20A, SPATA33, CKB, XTBD1, GNAI1, DIAPH3, WNT7B, BAG3, LRRC45, CENPB, EIF3B, AARS2, TUBG1, SKA3, NAA50, KIF18B, CDCA4, MRPS16,
C9orf40, CCNF, ESPL1, TCP1, C1orf116, CENPW, SAMD1, UBQLN4, FOXM1, POP7, CENPO, H2BC12, PSMD3, RRP7A, RUMY2, DBF4, MSTO1, PSRC1, CDKN3, NDRG3, RECQL4, METTL9, RANGAP1, ALKBH5, TANK,
EPN3, HNRNPM, ZMYND19, MTG2, COPS7B, YTHDF1, IMPDH1, CDK2, ARMC6, LY6E, YARS2, SLC35A4, NELFB, PRADC1, SFXN5, LAGE3, BIRC5, CENPX, COLGALT1, NUP62, TUBGCP4, ACD, MYBL2, BCL2L12, SRMS,
TLL1, SSNA1, GSR, BOP1, JPT1, FANCC, E2F8, CLN6, SMAD6, RCC1L, YRDC, GTSE1, HMGA1, HASPIN, TMEM177, YWHAH, CCNA2, SMYD4, DEPDC1B, IPO4, IQCF6, MREG, LPAR2, GMPS, NABP2,
DDX39A, ACTN4, TTF2, STK39, TNS2, CNOT11, HSPB1, PRR11, TRIM28, C21orf58, GPS1, MRPS2, GGA2, NAP1L4, KNSTRN, PIMREG, PGAM4, NCAPG2, NCKIPSD, TMPO, TMEM106C, SNRPA, RAD51, GRK6, GINS4,
BLMH, NIBAN2, FASTKD4, RMI2, ATAD3A, USP37, SDHB, CARHSP1, MYO19, IGFBP2, PRPS2, MYBL1, GRAP2, MRPL37, HAUS5, TMEM183A, MDC1, KLHL25, FZD1, PDXP, DTYMK, MRPS15, BUB1, PSMB6, STIL,
TPX2, TCOF1, CENPP, PHF19, RFC5, MPC2, MRPL4, RFLNB, CYB561D2, FDPS, PKMYT1, PPP1CA, SF3B2, COPS7A, STUB1, TK1, PPP2R2D, CCM2, METTL21A, LSM4, RAB5C, PAQR4, TACC3, HRAS, NOC2L,
SACK1D, DHFR, EME1, TRMU, GYG1, RFC3, NUP58, TTLL4, SUV39H1, CAMK2N2, PPP3CB, UBE2M, TRIR, SPINDOC, COQ9, PER3, GUCD1, NCAPD3, SENP1, RNASEH2A, E2F7, SKA1, PTPN1, IGFLR1, NDFIP2,
MARS2, MRPS18A, ZNF726, MRPS35, HPRT1, FARSA, RACGAP1, MAD1L1, B4GALT2, SNX17, SERTAD4, TMEM126A, PIGU, VIPR1, SLC25A5, GINS3, SHCBP1, SLC61A1, PTPMT1, HROB, TRIP13, PRIM1, CMC2, NCAPD2
